Set: Ctcf Modulates Estrogen Matrix GSE85088 1
Species: Homo sapiens
Database: Enrichr library RNAseq Automatic GEO Signatures Human
Study: GSE85088
Set type: genes differentially expressed between conditions of a GEO RNA-seq study

Up-regulated or higher (250):
GNB4, IRF7, FAT1, RELL2, TYMP, MT2A, HERC6, IFI6, SECTM1, AL513122.1, RSAD2, GIMAP2, ITGA3, MALL, SP100, C3, HEYL, H2BC12, UBE2L6, OAS1, IFIT2, TAPBP, MGLL, MYL12A, HSH2D,
NLRC5, ADAR, PARP10, IFITM2, HLA-C, CTCF, SACK1H, C1R, CIZ1, PLSCR1, IFI35, DMKN, SAMD4B, EFR3A, HLA-H, OASL, HSP90B1, TRIM21, MX2, TRIM14, SAMD9, AC241585.1, CTNND2, TNFAIP3, METTL5,
DDX60, NMI, ADGRG1, CD59, BTN3A1, OSBPL7, B4GALNT1, SAMHD1, FAM219A, SNX29, AL589743.1, PSMB10, TLR2, LAP3, DOCK6, PREP, TLDC2, USP18, OPTN, FBXO21, MX1, PARP12, GBP1, G6PD, SLC7A11,
MYO5A, MIF4GD, AQP3, CFB, ANXA2, SH3BGRL, OGFR, MLKL, IFITM3, H4C8, CREG2, KRT83, RPS14, RNPEPL1, SLC16A14, WWP1, NUDT17, BATF2, MYD88, UBA7, ERAP1, PPP1R9A, LDOC1, STK40, INPP5E,
BOLA3, PSMB9, XAF1, SLC6A9, DTNA, TRIM22, FLNA, HDDC3, IFNL1, IFI44, PAPSS2, SOX4, CACNA1C, PCDHA7, HCG4P5, FYTTD1, SLC43A2, PSMB8, IFIT3, RELB, PML, OAS2, CHD1L, PCDHB16, BSCL2,
APOL3, PRKD2, APOL2, PLAAT4, CMTR1, NSMCE4A, DENND4B, COL4A5, DCAF7, SLFN5, TAPBPL, PPM1K, SIPA1L1, PSME1, SELL, ADGRE1, HLA-F, DEF8, CASP4, PARP9, APBB2, CXCL10, CCL5, RBCK1, MVP,
HSD3B7, KDM1B, SHISA5, HLA-A, SP110, PNPT1, IFNL2, NUB1, CTSS, CYTH1, IFITM1, FBXO32, HLA-B, BST2, FAM89B, STAT1, BTN3A2, TAP1, ERC2, IFI27, XXBAC-BPG181B23.6, KRT81, TBC1D13, NR2C1, CHMP5,
PATL2, PSME2, GTF2IRD2B, ISG15, TLR3, TSPAN6, TAP2, HLA-DRA, MYH14, PARP6, RPRD1B, CMPK2, SYNPO2, DUXAP9, C4orf33, ZBTB39, CIMAP1B, GBP4, SAMD9L, TRANK1, EEF1A2, APOL6, SDK1, GBP3, MACROH2A2,
CTD-2550O8.5, IFIT1, PCDHGB1, COL4A6, LGALS3BP, QDPR, ZC3H12C, ZNF207, SLC22A23, CEACAM1, ITM2C, HLA-E, PPA2, NIPSNAP1, EXT2, ST3GAL5, IFI44L, PTPRK, CD74, APOL1, ZNFX1, NSF, LARGE1, PARP14, LGALS9,
SMTNL1, IFNB1, SLC38A7, FLT3LG, AGRN, SHFL, ZMYND15, PCDHB8, IFNL3, IFIT5, TMSB10, PLEKHA4, B2M, OCRL, SLC5A6, NFKB2, OAS3, KRT80, GRINA, HERC5, ERAP2, RTP4, TMT1B, FGFBP3, DDX60L

Down-regulated or lower (250):
AC004381.6, ACOX2, ADI1, ANO1, ANXA6, APLP1, APOE, ARHGAP11A, ARHGAP33, ARV1, ASF1B, ASPHD1, ATAD2, ATL1, ATP6V1G2, ATRNL1, AURKA, AURKB, BACC1, BEND6, BIRC5, BLM, BRIP1, BUB1B, C12orf57,
C1QTNF9B, C4orf46, C8orf88, CALM3, CBX5, CCDC7, CCNB2, CCNB3, CCNE2, CCP110, CDC20, CDC45, CDCA3, CDCA5, CDIPTOSP, CDK1, CDK2AP2, CDKN2C, CENPM, CENPU, CEP128, CETN2, CFDP1, CHCHD3, CIT,
CKS1B, CLSTN2, CNBD2, CNIH2, COL6A1, COPS8, CORO1A, CPLX2, CRIPTOP7, CTD-2192J16.17, CTNNAL1, CTSV, DARS2, DENND6A, DEPDC1, DESI2, DHFR, DHRS2, DLG2, DNA2, DNER, DPP4, DPY19L2P2, DTD1, DUSP13B,
E2F7, E2F8, EEF1A1, EEF1G, EFCC1, EID2B, EIF1, ENPP3, ERCC6L, ESCO2, ETFDH, FADS2, FAM111B, FAM162A, FANCD2, FANCG, FANCI, FBXO43, FBXO5, FDXACB1, FOXRED2, GABRD, GINS1, GINS4, GLIPR1L2,
GMNN, GNG13, GPR155, GPSM2, GSTA4, GSTM1, GSTM3, H2AZ1, H2AZ2, HINT1, HINT3, HIRIP3, HMG20B, HMGB1, HMGB2, HNRNPUL1, HSD11B1L, IQGAP3, ISOC1, ITGAE, KIF11, KIF15, KIF22, KIF23, KIF24,
KIF26A, KIF2C, KIF4A, KIF5C, KIFC1, KLF13, LGALS1, LIG1, LSM3, LTBP4, LY6G5C, MAD2L1, MB, MCM8, MELK, MFAP2, MIS18A, MTURN, MYBL2, MYT1, NCAPD3, NCAPG2, NCAPH, NRG3, NRM,
NSUN7, NUCKS1, NUSAP1, PACSIN1, PADI2, PAFAH1B3, PARD6B, PBK, PC, PCLAF, PCNA, PCP4, PIMREG, PLBD1, PLK1, PLK4, PLXNA4, PMVK, PNMA3, POC1A, PPT2-EGFL8, PRC1, PRPS2, PRR11, PSRC1,
PTPRN2, PXDN, RABGGTA, RAD51, RAD51AP1, RAD51C, RAD54L, RASGRP2, RASIP1, RECQL4, REEP1, RFC3, RFC5, RNASE1, RNASEH2A, RP11-201K10.3, RP11-673C5.1, RP5-1022E24.6, RPRD1A, RRM1, RRM2, RUMY1, S100A6, SBK1, SCARA5,
SEL1L3, SGO1, SGO2, SHCBP1, SKA3, SLC16A2, SLC1A4, SNTA1, SPAG5, SPC24, SPC25, SPIN4, SPOCK1, STAG1, STMN1, STRA13, SUSD2, SUV39H1, SYCE3, TACC3, TCF19, TENM4, TGM1, TK1, TMA7,
TMEM106C, TMEM87A, TNNT1, TNS2, TOMM7, TOP2A, TPX2, TRIP13, TRMO, TRMT112, TSN, TSPAN13, TUBA1B, TYMS, UBE2C, UBR7, UPK3B, WDR62, YBX2, ZFAND4, ZFP1, ZMYND10, ZNF229, ZNF367, ZNF568
